CPC012 MCF7 24H-BRD-A27640568-10.0
Homo sapiens, Enrichr library LINCS L1000 Chem Pert

Set type: genes differentially expressed after treatment with a drug or compound
Resource: https://clue.io/

Up-regulated or higher (161):
AAK1, AASS, ABAT, ABCA1, ABCA4, ABCC6, ABCF2, ACVR1, ADH5, ADRA1A, AICDA, AK2, AKR1B1, AKT1, ALMS1, AMDHD2, ANKMY1, ANP32A, AP2S1, APC2, APEH, APOE, AQP1, ARHGAP19, ARHGAP22,
ARHGAP35, ARID1A, ASIC2, ASMTL, ATP2B1, B4GALT1, BAP1, BATF, BHLHE40, BIRC2, BRAP, BTBD3, BZW1, C19orf53, CA3, CALU, CASP6, CCDC106, CCL18, CCR9, CD163, CD300A, CD44, CDKN2D, CEP68,
CEP72, CEP76, CEP83, CLU, CNPPD1, COLGALT2, CPD, CYLD, CYP4F11, DCAF11, DCK, DDB2, DDX28, DDX31, DHRS2, EDDM3B, ELK1, EN1, ENSA, EPM2A, EPS8L2, ERAL1, ESR1, ETV2, FAIM,
FBXL12, FLJ42627, FOXC2, FOXG1, FOXL1, FSTL3, GABARAPL1, GABRB3, GATD3, GDF10, GHR, GNAI3, GNL3L, GOLGA2, GRN, GTF2H3, GUCY1B1, GUCY1B2, GYPA, GYS1, HCG4B, HDC, HEMK1, HIGD1B, HIP1R,
HNRNPA3, IFT122, IL16, IL21R, IQGAP1, ISYNA1, ITGA8, JPT2, JUN, KATNA1, KCNJ12, KIR2DS5, KLHL20, KRT31, LIG3, LONP2, MAP2K2, MEIS3P1, MIA2, NAXD, NBR1, NCR3, NKAPD1, NOX4, NR1H2,
OAT, PAX4, PDGFRA, PKP3, PLCE1, POLR3G, PPIL2, PPP1CC, PPP2R1B, PPP2R5D, PROM1, PSMB8, PTN, RAP1GAP, SEC63, SH3BP5, SHC1, SLC2A6, SNCA, STIMATE, SYNGR3, TANC2, TANK, TCP11L1, TENT4A,
TLCD3A, TRIM13, TWF2, UBQLN2, VWA7, WASHC3, XPNPEP2, ZWILCH, ZWINT, ZXDB, ZXDC

Down-regulated or lower (85):
ACTR5, ADD3, AHCYL2, AJAP1, ALDH3B1, ALDOA, ALDOC, ANKRD12, ANKRD2, ANKRD36BP2, ANXA2, ANXA5, APAF1, APBB2, ARMC9, ARMH3, ARRB2, ASB1, ATP2A3, ATP6V1D, ATP8B4, BABAM2, BAD, BCAR3, C2CD2,
CBLB, CD33, CD3G, CD86, CDH18, CEACAM3, CENPA, CHIC2, CLEC1B, CNIH1, CNTLN, COA1, CPNE6, CTSD, DAXX, DDX27, DEGS1, DICER1, DMP1, DNAJC9, DRP2, EFCAB14, EGFR, EID1, FERMT2,
FYN, GABBR1, GFI1B, GPATCH3, GPD2, GPR161, GPR25, GRK3, GTF2A1, GUCA2B, HPGDS, HROB, HUWE1, KIFBP, LHX1, LRP10, LSR, MNAT1, MSH6, MTCL1, MYL9, ODR4, OPLAH, OXCT1, P4HA2,
PHC1, PYGL, RASA1, RECK, RPN1, STAT5B, TIMM17B, TOR1A, ZC2HC1C, ZNF862
